Organism: Homo sapiens
Source: Harmonizome dataset LINCS L1000 CMAP Signatures of Differentially Expressed Genes for Small Molecules
Set type: small molecule perturbation
Association: gene-small molecule associations by differential expression of gene following small molecule perturbation
Measurement: gene expression by L1000 assay

Increased expression (64):
- 1060P11.3
- A2M (alpha-2-macroglobulin)
- ALDH6A1 (aldehyde dehydrogenase 6 family member A1)
- ALDOB (aldolase, fructose-bisphosphate B)
- APOB (apolipoprotein B)
- APOC2 (apolipoprotein C2)
- AQP9 (aquaporin 9)
- BEX3 (brain expressed X-linked 3)
- BLNK (B cell linker)
- BPHL (biphenyl hydrolase like)
- CD9 (CD9 molecule)
- CFB (complement factor B)
- CHN1 (chimerin 1)
- CKAP4 (cytoskeleton associated protein 4)
- COL1A2 (collagen type I alpha 2 chain)
- COL3A1 (collagen type III alpha 1 chain)
- COL5A2 (collagen type V alpha 2 chain)
- COL6A1 (collagen type VI alpha 1 chain)
- COL6A3 (collagen type VI alpha 3 chain)
- COLEC12 (collectin subfamily member 12)
- CRELD2 (CRELD disulfide isomerase 2)
- DCN (decorin)
- ERBB2 (erb-b2 receptor tyrosine kinase 2)
- F12 (coagulation factor XII)
- FABP1 (fatty acid binding protein 1)
- FBP1 (fructose-bisphosphatase 1)
- GGCX (gamma-glutamyl carboxylase)
- GPX1 (glutathione peroxidase 1)
- GSTA1 (glutathione S-transferase alpha 1)
- H1-2 (H1.2 linker histone, cluster member)
- HSD17B4 (hydroxysteroid 17-beta dehydrogenase 4)
- IFITM1 (interferon induced transmembrane protein 1)
- IFITM2 (interferon induced transmembrane protein 2)
- IFITM3 (interferon induced transmembrane protein 3)
- KNG1 (kininogen 1)
- LOXL2 (lysyl oxidase like 2)
- MAB21L2 (mab-21 like 2)
- MAOA (monoamine oxidase A)
- MAOB (monoamine oxidase B)
- MME (membrane metalloendopeptidase)
- MX2 (MX dynamin like GTPase 2)
- PAPSS1 (3'-phosphoadenosine 5'-phosphosulfate synthase 1)
- PLA2G2A (phospholipase A2 group IIA)
- PLBD1 (phospholipase B domain containing 1)
- PNMA2 (PNMA family member 2)
- PRAME (PRAME nuclear receptor transcriptional regulator)
- PSMB9 (proteasome 20S subunit beta 9)
- RABAC1 (Rab acceptor 1)
- SERPINE2 (serpin family E member 2)
- SFRP1 (secreted frizzled related protein 1)
- SLC12A2 (solute carrier family 12 member 2)
- SRD5A1 (steroid 5 alpha-reductase 1)
- SRPX (sushi repeat containing protein X-linked)
- SULT1C2 (sulfotransferase family 1C member 2)
- SYNM (synemin)
- TF (transferrin)
- THBS2 (thrombospondin 2)
- TSPAN8 (tetraspanin 8)
- TUBB2A (tubulin beta 2A class IIa)
- TUBB2B (tubulin beta 2B class IIb)
- UGP2 (UDP-glucose pyrophosphorylase 2)
- UNC13B (unc-13 homolog B)
- VIM (vimentin)
- ZNF91 (zinc finger protein 91)

Decreased expression (84):
- ADO (2-aminoethanethiol dioxygenase)
- APOLD1 (apolipoprotein L domain containing 1)
- ARHGEF3 (Rho guanine nucleotide exchange factor 3)
- AURKA (aurora kinase A)
- BAMBI (BMP and activin membrane bound inhibitor)
- BCL7B (BAF chromatin remodeling complex subunit BCL7B)
- BTG1 (BTG anti-proliferation factor 1)
- CA12 (carbonic anhydrase 12)
- CBR3 (carbonyl reductase 3)
- CCN1 (cellular communication network factor 1)
- CCR7 (C-C motif chemokine receptor 7)
- CDC25A (cell division cycle 25A)
- CDC42EP4 (CDC42 effector protein 4)
- CDCA4 (cell division cycle associated 4)
- CDKN1B (cyclin dependent kinase inhibitor 1B)
- CITED2 (Cbp/p300 interacting transactivator with ED-rich tail 2)
- CPA3 (carboxypeptidase A3)
- CYTH1 (cytohesin 1)
- DDIT4 (DNA damage inducible transcript 4)
- DNAJB1 (DnaJ heat shock protein family (Hsp40) member B1)
- DNAJB9 (DnaJ heat shock protein family (Hsp40) member B9)
- DUSP5 (dual specificity phosphatase 5)
- EIF1AX (eukaryotic translation initiation factor 1A X-linked)
- FASTKD5 (FASTK mitochondrial RNA regulator 5)
- GALNT3 (polypeptide N-acetylgalactosaminyltransferase 3)
- GJA1 (gap junction protein alpha 1)
- HBEGF (heparin binding EGF like growth factor)
- HERPUD1 (homocysteine inducible ER protein with ubiquitin like domain 1)
- HES1 (hes family bHLH transcription factor 1)
- ID2 (inhibitor of DNA binding 2)
- ID4 (inhibitor of DNA binding 4)
- IDI1 (isopentenyl-diphosphate delta isomerase 1)
- IER3 (immediate early response 3)
- IER5 (immediate early response 5)
- IGHD (immunoglobulin heavy constant delta)
- IGKV1-5 (immunoglobulin kappa variable 1-5)
- IGKV4-1 (immunoglobulin kappa variable 4-1)
- IGL (immunoglobulin lambda locus)
- IGLJ3 (immunoglobulin lambda joining 3)
- INHBB (inhibin subunit beta B)
- KRT23 (keratin 23)
- KRT7 (keratin 7)
- MAFF (MAF bZIP transcription factor F)
- MARCKS (myristoylated alanine rich protein kinase C substrate)
- MAT2A (methionine adenosyltransferase 2A)
- MCL1 (MCL1 apoptosis regulator, BCL2 family member)
- MED17 (mediator complex subunit 17)
- MKNK2 (MAPK interacting serine/threonine kinase 2)
- MYC (MYC proto-oncogene, bHLH transcription factor)
- NEDD9 (neural precursor cell expressed, developmentally down-regulated 9)
- NET1 (neuroepithelial cell transforming 1)
- NFKBIA (NFKB inhibitor alpha)
- NPY1R (neuropeptide Y receptor Y1)
- NUP62 (nucleoporin 62)
- PFKFB3 (6-phosphofructo-2-kinase/fructose-2,6-biphosphatase 3)
- PFKP (phosphofructokinase, platelet)
- PLK2 (polo like kinase 2)
- RAE1 (ribonucleic acid export 1)
- RNF139 (ring finger protein 139)
- RNF6 (ring finger protein 6)
- RPL27A (ribosomal protein L27a)
- RPRD2 (regulation of nuclear pre-mRNA domain containing 2)
- RPS11 (ribosomal protein S11)
- S100A9 (S100 calcium binding protein A9)
- SCGB2A1 (secretoglobin family 2A member 1)
- SLC30A1 (solute carrier family 30 member 1)
- SLC6A14 (solute carrier family 6 member 14)
- SMAD7 (SMAD family member 7)
- SUV39H1 (SUV39H1 histone lysine methyltransferase)
- TACSTD2 (tumor associated calcium signal transducer 2)
- TBP (TATA-box binding protein)
- TBPL1 (TATA-box binding protein like 1)
- TGIF1 (TGFB induced factor homeobox 1)
- TIMM9 (translocase of inner mitochondrial membrane 9)
- TIPARP (TCDD inducible poly(ADP-ribose) polymerase)
- TM4SF1 (transmembrane 4 L six family member 1)
- TOB2 (transducer of ERBB2, 2)
- TXLNA (taxilin alpha)
- VEGFA (vascular endothelial growth factor A)
- WAC (WW domain containing adaptor with coiled-coil)
- WIPF2 (WAS/WASL interacting protein family member 2)
- WT1 (WT1 transcription factor)
- ZFP36L2 (ZFP36 like 2 zinc finger CCCH-type)
- ZNF22 (zinc finger protein 22)

Set: BRD-K13390322_AT-7519_SKBR3_3_h_3.33_um
